Gene list: LJP006 LNCAP 3H-nintedanib-1.11
Species: Homo sapiens
Database: Enrichr library LINCS L1000 Chem Pert
Set type: genes differentially expressed after treatment with a drug or compound
Resource: https://clue.io/

Up-regulated or higher (34):
- ALDH1A3 (aldehyde dehydrogenase 1 family member A3)
- ASS1 (argininosuccinate synthase 1)
- CDS1 (CDP-diacylglycerol synthase 1)
- CSRP2 (cysteine and glycine rich protein 2)
- DMTF1 (cyclin D binding myb like transcription factor 1)
- EPN2 (epsin 2)
- FOXJ3 (forkhead box J3)
- G0S2 (G0/G1 switch 2)
- GSTA1 (glutathione S-transferase alpha 1)
- IGFBP5 (insulin like growth factor binding protein 5)
- INSIG1 (insulin induced gene 1)
- LGALS3BP (galectin 3 binding protein)
- LYN (LYN proto-oncogene, Src family tyrosine kinase)
- MAF (MAF bZIP transcription factor)
- MATN2 (matrilin 2)
- MSMO1 (methylsterol monooxygenase 1)
- OAT (ornithine aminotransferase)
- PCP4 (Purkinje cell protein 4)
- PLA2G2A (phospholipase A2 group IIA)
- PLAAT4 (phospholipase A and acyltransferase 4)
- RGS2 (regulator of G protein signaling 2)
- SC5D (sterol-C5-desaturase)
- SCNN1A (sodium channel epithelial 1 subunit alpha)
- SCUBE2 (signal peptide, CUB domain and EGF like domain containing 2)
- SELENOP (selenoprotein P)
- SERPINA1 (serpin family A member 1)
- SFRP1 (secreted frizzled related protein 1)
- SKAP2 (src kinase associated phosphoprotein 2)
- SRPX (sushi repeat containing protein X-linked)
- STOM (stomatin)
- TACSTD2 (tumor associated calcium signal transducer 2)
- TARP (TCR gamma alternate reading frame protein)
- TPD52L1 (TPD52 like 1)
- TXNIP (thioredoxin interacting protein)

Down-regulated or lower (35):
RGS1, KDM5D, MAFF, CSF2RB, PMM2, GATA3, APOC1, SST, ENPP2, PARVB, MMP11, GNG11, EIF1AY, GATA2, DDX3Y, FABP5, TCEAL9, LGR5, RNASE1, SNAP25, S100A2, MUC5B, MMP12, SLC16A3, MMD,
JUNB, S100A7, TCIM, MMP7, DACH1, TOX3, PPP2R3C, SDC2, MTERF3, RGCC
